# CRCGN015_HEPG2_48H:A18

Organism: Homo sapiens
Source: Harmonizome dataset Carcinogenome Chemical Perturbation Carcinogenicity Signatures
Set type: small molecule perturbation
Association: gene-small molecule perturbation associations by differential expression of gene following small molecule perturbation
Measurement: gene expression by L1000 assay

shahrm perturbation at 48 h in HEPG2 (Carcinogenome)

Increased expression (6):
- GSTM2 (glutathione S-transferase mu 2)
- NOL3 (nucleolar protein 3)
- SCRN1 (secernin 1)
- ABCF3 (ATP binding cassette subfamily F member 3)
- UBR7 (ubiquitin protein ligase E3 component n-recognin 7)
- TBPL1 (TATA-box binding protein like 1)

Decreased expression (13):
- DHRS7 (dehydrogenase/reductase 7)
- HSD17B11 (hydroxysteroid 17-beta dehydrogenase 11)
- JPT1 (Jupiter microtubule associated homolog 1)
- PSMD10 (proteasome 26S subunit, non-ATPase 10)
- CILP (cartilage intermediate layer protein)
- RPS4Y1 (ribosomal protein S4 Y-linked 1)
- MRPL58 (mitochondrial ribosomal protein L58)
- ACOX1 (acyl-CoA oxidase 1)
- GGA3 (golgi associated, gamma adaptin ear containing, ARF binding protein 3)
- MRPS7 (mitochondrial ribosomal protein S7)
- NUP85 (nucleoporin 85)
- MT1X (metallothionein 1X)
- LLGL2 (LLGL scribble cell polarity complex component 2)
